CRCGN017_MCF10A.TP53.M_24H:A18
Homo sapiens, Harmonizome dataset Carcinogenome Chemical Perturbation Carcinogenicity Signatures

galangin 11.11 um perturbation at 24 h in MCF10A.TP53.M (Carcinogenome)

Set type: small molecule perturbation
Association: gene-small molecule perturbation associations by differential expression of gene following small molecule perturbation
Measurement: gene expression by L1000 assay

Increased expression (11):
KIT, CCL2, E2F2, SQOR, ACAA1, COMP, PCK2, TRIB3, TOMM34, SYNGAP1, CCDC85B

Decreased expression (18):
HACD3, NUP85, LAP3, UFM1, SLC35F2, ITFG1, HMG20B, CTNND1, SYNE2, PCNA, ANXA2, LRP10, HSPA1A, JPT1, SUMO4, DUSP14, TMEM94, LLGL2
